GSE203308_4_v_3_brf1_mouse
Mus musculus (genes given as human orthologs), Harmonizome dataset RummaGEO Gene Perturbation Signatures

pindd4 cell line st2 stromal cells empty control maf1 overexpression osteoblast differentiation vs shbrd4 cell line st2 stromal cells brf1 knockdown osteoblast differentiation (RummaGEO, )

Study: GSE203308
Link: https://rummageo.com/term-search?q=GSE203308
Set type: gene perturbation
Association: gene-gene perturbation associations by differential expression of genes across RNA-seq samples from NCBI GEO
Measurement: gene expression by RNA-seq

Increased expression (1125):
AAAS, AAK1, ABCC4, ABCC5, ABCD4, ABHD6, ABLIM2, ABR, ABTB1, ABTB2, ACACB, ACOT7, ACSBG1, ACTA1, ACTN4, ACVRL1, ADAM10, ADAM12, ADAM17, ADAM8, ADAMTS1, ADAMTSL4, ADCY6, ADCY8, ADH7,
ADIPOQ, AEBP2, AEN, AGBL2, AGFG1, AGT, AHNAK2, AKAP6, AKT3, ALCAM, ALDH2, ALDH3A1, ALG13, ALG8, ALMS1, ANKH, ANKHD1, ANKLE1, ANKRD1, ANKRD29, ANLN, ANO3, ANO5, ANXA1, ANXA4,
AOX1, AP1S2, APCDD1, APOB, APOC4, AQP1, ARC, ARHGAP11A, ARHGAP22, ARHGAP27, ARHGAP33, ARHGEF2, ARHGEF6, ARL8B, ARTN, ASAP1, ASB10, ASF1B, ASPM, ASPN, ASS1, ASXL2, ATAD2, ATF3, ATG12,
ATIC, ATN1, ATP2A3, ATP6V1D, ATP8B1, ATP9B, ATXN2L, ATXN3, AURKB, AVPR1A, B4GALNT3, B9D1, BANP, BARD1, BCL2L1, BCL6, BCL9, BCL9L, BDKRB1, BDNF, BGLAP, BHLHE40, BHLHE41, BICD1, BID,
BLVRB, BMAL1, BMP8B, BMS1, BOK, BORA, BPIFB4, BRD8, BTG2, BUB1, BZW2, C11orf97, C13orf42, C16orf89, C18orf54, C19orf33, C1orf21, C1orf94, C2CD2, C2CD5, C5orf52, CA5B, CACNA1A, CACNG7, CAMK1D,
CAMK2G, CAND2, CAPG, CAPN6, CARD10, CARHSP1, CARNS1, CATSPERH, CAV1, CAV2, CAVIN4, CBFA2T3, CBLB, CBLL1, CBX7, CCDC116, CCDC136, CCDC14, CCDC184, CCDC191, CCDC77, CCN1, CCN2, CCND1, CCND2,
CCNF, CCNG1, CD109, CD27, CD274, CD28, CD300LB, CD33, CD5, CD80, CD9, CDC20, CDC25B, CDC6, CDCA5, CDCA7L, CDHR1, CDIN1, CDKL5, CDKN1A, CDO1, CDS2, CDT1, CELF4, CELF5,
CENPE, CENPF, CENPI, CENPL, CENPN, CEP128, CEP164, CEP170B, CEP192, CEP55, CFAP65, CFL2, CGGBP1, CGNL1, CHAC2, CHAF1B, CHEK1, CHIT1, CHMP4C, CHN2, CHRNA4, CHST1, CIC, CIMAP1C, CIP2A,
CIT, CKAP2, CKAP2L, CLEC14A, CLSPN, CLUH, CMTM4, CNN1, COBLL1, COL10A1, COL15A1, COL18A1, COL20A1, COL23A1, COL7A1, COL8A1, COPS7A, CORO1C, CORO6, CPEB1, CPNE2, CPOX, CRACR2A, CRBN, CRIM1,
CRIP2, CRYAB, CRYBG3, CSF1, CSNK1G1, CTNNAL1, CTSO, CTXND1, CYB5R1, CYB5R3, CYP26B1, CYP39A1, CYP4B1, CYP4V2, CYS1, DACH1, DAGLA, DAP, DCBLD2, DDIAS, DEPDC5, DGKI, DGLUCY, DHFR, DHX37,
DIAPH3, DIPK2A, DIS3, DLG1, DLGAP2, DLGAP5, DLL1, DMPK, DMTF1, DMWD, DNAAF5, DNAAF9, DNAH11, DNAH6, DNAJB4, DNAJC10, DNASE1L3, DNMT1, DOCK6, DOCK9, DOK1, DONSON, DOP1B, DPF3, DSN1,
DTL, DUSP4, DVL1, DYNC2I1, DYRK1A, DYRK3, DYSF, DZIP1L, E2F8, EBF2, ECM1, ECT2, EDA2R, EDIL3, EEIG2, EFCAB14, EFCC1, EFEMP1, EFR3B, EIF3A, EIF4B, EIF4G1, EIF4G3, ELFN1, EML2,
EMSY, ENC1, ENDOD1, ENO2, ENPP2, ENPP5, EOGT, EPB41, EPC1, EPHA2, EPHX1, EPN2, EPS8, ERCC3, EREG, ERICH1, ERO1A, ERP27, ESPL1, ETS2, ETV1, ETV4, EVA1C, EXO1, EXOC4,
EZH2, EZR, F13A1, FAM111A, FAM124A, FAM131B, FAM13B, FAM171B, FAM222B, FANCA, FANCD2, FANCI, FANCM, FBLN2, FBP1, FBXL16, FBXL2, FBXO2, FBXO48, FCHSD2, FECH, FFAR2, FGF10, FGF14, FGF2,
FHOD1, FKBP5, FLII, FLNC, FMN1, FN1, FNIP2, FOSB, FOSL1, FOSL2, FOXG1, FOXJ2, FOXL1, FOXM1, FOXS1, FRRS1, FSAF1, FTL, FUBP1, FXYD1, FXYD5, G2E3, GABARAPL1, GABRA3, GABRG1,
GALNT1, GALNT12, GALNT13, GALNT15, GALNT18, GALNT7, GAN, GAPDH, GARS1, GAS2L3, GASK1B, GATM, GBE1, GCHFR, GCK, GCLC, GCLM, GCN1, GCNT1, GDAP1L1, GDPGP1, GEMIN8, GEN1, GFPT1, GHRL,
GIPC2, GJC2, GLTP, GLYATL3, GNPDA1, GOLGA4, GOLGA7B, GOLIM4, GOT1, GPC1, GPR137B, GPR176, GPR19, GPR31, GPRASP3, GREM1, GRIA3, GRIK5, GRIN3B, GRK5, GSR, GSTO1, GTSE1, GUCY2D, H1-1,
HAUS6, HBEGF, HDAC6, HDAC9, HELLS, HEPH, HERC3, HERC6, HHATL, HHIPL1, HID1, HIF3A, HIP1, HIPK1, HIPK2, HJURP, HMGA1, HMGA2, HMMR, HNF4A, HOATZ, HOMER2, HOXC12, HPS3, HS1BP3,
HSP90AA1, HSPA12A, HSPA4L, HSPA9, HSPB1, HSPB7, HSPD1, IBSP, ICAM5, ID2, IFFO2, IFIT2, IFRD2, IGF2BP2, IGF2BP3, IGF2R, IGFBP5, IL33, IL7, IMPA2, IMPACT, INF2, INHBA, INKA2, INPP4A,
INPPL1, INTS3, IPO7, IPO8, IQGAP1, IQSEC1, IQSEC2, IRAG1, IRX2, ITGA10, ITGA3, ITGA5, ITGA6, ITGA7, ITGAL, ITGB3, ITGB8, ITGBL1, ITM2A, ITPRIP, ITSN2, JADE2, JAK3, JAM2, JPH2,
JUN, KANK4, KATNAL2, KAZALD1, KBTBD12, KBTBD2, KCNA4, KCNAB1, KCNF1, KCNK7, KCNN4, KCTD10, KDM3B, KIAA0408, KIAA1549, KIF14, KIF1C, KIF20A, KIF20B, KIF23, KIF4A, KIF5B, KIF5C, KLC1, KLF10,
KLHDC1, KLHDC8A, KLHL10, KLHL21, KLHL30, KLHL38, KNTC1, KPNA6, KRABD3, KRT13, LAMA3, LAMA4, LAYN, LBR, LCA5L, LCTL, LDAH, LGALS2, LGALS3, LGR6, LHFPL4, LIG1, LIMCH1, LIMK2, LIN54,
LIN7C, LMCD1, LMNA, LMNB1, LMO7, LOX, LOXL3, LPIN1, LRCH3, LRIG1, LRP8, LRPPRC, LRRC39, LRRC58, LRRC75B, LRRC8C, LRRFIP2, LRRK1, LRRN3, LSM8, LTB4R2, LTBP4, LTN1, LVRN, LY6E,
LYNX1, M1AP, MACC1, MAD2L1, MAFG, MAMDC2, MAP3K12, MAP3K6, MAP6, MAP7D2, MARCHF8, MAST2, MAU2, MBD4, MBNL1, MCAM, MCCC1, MCM10, MCM2, MCM3, MCM4, MCM5, MCM6, MCM7, MCPH1,
MCU, MDFIC, MDM2, ME2, MEF2C, MEF2D, MEGF8, MEIS3, MFAP3L, MFN2, MFSD6, MGLL, MGP, MGST1, MGST3, MICAL2, MINK1, MITF, MKI67, MLANA, MLH3, MLKL, MME, MMEL1, MMP2,
MON1B, MORC4, MORN4, MPP1, MRGPRF, MROH1, MRPL39, MSI2, MSL3, MSLN, MSN, MTAP, MTCL3, MTCP1, MTHFD2, MTHFR, MTMR14, MTPN, MTSS1, MTUS1, MUSTN1, MYBL1, MYH9, MYLK2, MYO10,
MYO18B, MYO1D, MYOF, MYOM1, NAA15, NAA25, NAA50, NABP1, NADK, NAMPT, NAP1L2, NAPEPLD, NARS1, NAV2, NCAPD2, NCAPG2, NCEH1, NDRG4, NDST4, NECAP1, NECTIN3, NEDD4L, NEIL3, NEK2, NEMF,
NEU2, NEURL1B, NFKBID, NFKBIZ, NGF, NHSL3, NIBAN1, NIPAL1, NKX2-2, NLRC3, NLRC5, NNAT, NOC2L, NOTCH4, NOVA2, NPHS1, NPTX1, NPTXR, NPY4R, NQO1, NRG1, NRN1, NRP2, NRXN2, NSD2,
NSL1, NT5E, NUAK2, NUMA1, NUP133, NUP205, NXT2, OAF, OAS3, ODC1, OGDHL, OLFM1, OPA1, OR13J1, OR14J1, OR51F1, ORC1, OSBPL3, OSGIN1, OTUD4, OXSR1, P2RY4, PABPC4, PACSIN2, PALS2,
PARM1, PARP3, PAX8, PAX9, PC, PCDHGA12, PCGF5, PCK1, PCNX2, PDE1B, PDGFA, PDGFC, PDK4, PDLIM5, PDP1, PDPN, PDZD7, PDZK1IP1, PEG10, PELI2, PERM1, PFKFB4, PFKP, PFN2, PGM5,
PHKB, PHLDA3, PHLDB1, PHOSPHO1, PIEZO1, PIF1, PIGL, PIK3CB, PIK3CD, PIR, PITPNM2, PKHD1, PKM, PKP2, PKP4, PLA2G2E, PLA2G4A, PLAUR, PLCB1, PLCL1, PLCXD2, PLEC, PLEKHG4, PLEKHG7, PLEKHN1,
PLIN4, PLS3, PLXDC1, PLXNA1, PNPLA6, PNPLA8, POLA1, POLD1, POLK, POLR1A, POSTN, PPEF1, PPFIBP1, PPL, PPP1R12B, PPP1R13L, PPP1R14C, PPP4R3A, PRDM1, PRIM2, PRKAG3, PRKAR2A, PRKAR2B, PRKCG, PRKG2,
PROB1, PRPS2, PRR11, PRSS38, PRUNE2, PSIP1, PSMA8, PSRC1, PTGER1, PTGER4, PTGR3, PTGS1, PTGS2, PTPRD, PTPRN, PURA, PYGL, RAB27A, RAB27B, RAB32, RAB3GAP2, RAB6B, RACGAP1, RAD21, RAD23B,
RAD51, RAD51AP1, RAD54B, RAD54L, RALGAPA2, RAP1GAP, RAPGEF4, RAPH1, RASA4, RASAL3, RASSF7, RB1, RBM28, RBPJ, RCAN2, RDH11, RERE, RFC4, RGS16, RGS17, RGS7, RGS8, RGS9BP, RHBDD1, RHBDL1,
RIMBP2, RIMS2, RIN1, RLF, RNASE1, RNF141, RNF169, RNF186, ROCK2, RORC, RPAP1, RPGRIP1L, RPS6KA5, RRM2, RSPO3, RTN4, RTTN, RUBCNL, S100B, S100G, SACK1D, SACM1L, SALL1, SAMD4A, SAMTOR,
SAP130, SART3, SAV1, SBNO2, SBSPON, SCEL, SCRIB, SCRN1, SCUBE2, SDC3, SEC22C, SEC23A, SELP, SEMA3C, SEMA5A, SENP1, SENP2, SENP5, SERBP1, SERPINB7, SERPINE1, SERPINE2, SERPINF2, SERTAD2, SETD1A,
SETD7, SGCD, SGMS1, SGO2, SGSM2, SH2D4A, SHANK3, SHC4, SHOC1, SIGIRR, SIPA1L1, SIPA1L3, SLC19A2, SLC20A1, SLC25A13, SLC25A22, SLC25A37, SLC25A43, SLC25A48, SLC26A11, SLC26A2, SLC27A2, SLC29A2, SLC2A9, SLC30A4,
SLC35A3, SLC37A2, SLC39A10, SLC39A6, SLC39A9, SLC41A2, SLC48A1, SLC4A4, SLC5A7, SLC66A3, SLC7A1, SLC7A11, SLC7A5, SLC8A2, SLC9A5, SLCO2A1, SLITRK2, SMC2, SMCR8, SMIM30, SMYD5, SNCG, SND1, SNX13, SNX27,
SNX5, SNX7, SOCS6, SOD3, SORBS1, SORCS2, SORCS3, SORT1, SOX5, SOX9, SP100, SP7, SP8, SPARCL1, SPATA24, SPDL1, SPECC1, SPEG, SPICE1, SPIRE2, SPOCK3, SPP1, SPRED3, SRFBP1, SRGAP3,
SRPX2, SSTR2, SSTR3, STBD1, STEAP2, STK32B, STON2, STOX1, STPG3, SULF2, SUPT20H, SUSD5, SVOP, SVOPL, SYK, SYNC, SYNE3, SYNGR1, SYNM, SYPL1, SYT13, SYTL1, SYTL5, TAMALIN, TBX22,
TBXAS1, TCOF1, TDRKH, TEAD4, TFAP4, TGIF1, THBS1, THBS3, THEM6, THRB, THSD7A, TIGAR, TIMP3, TJP2, TM4SF1, TMBIM1, TMEFF2, TMEM135, TMEM151A, TMEM18, TMEM200A, TMEM209, TMEM252, TMEM43, TMF1,
TMPO, TMTC4, TMX1, TNFAIP2, TNFAIP3, TNFRSF10B, TNFRSF11B, TNFRSF12A, TNFRSF25, TNK2, TNPO2, TNPO3, TNRC18, TOM1L2, TOMM70, TOMT, TONSL, TP53I11, TP53INP1, TPD52, TPM3, TREM2, TRIB2, TRIB3, TRIM11,
TRIM37, TRIM38, TRIM46, TRIM47, TRIM50, TRIM54, TRIM7, TROAP, TRPA1, TSPAN32, TSPAN9, TTC12, TTC9, TTLL3, TYK2, UBE4B, UGDH, UHRF1, UHRF2, ULBP1, UNC13C, UNC5C, URB1, UROC1, USH2A,
USP14, USP5, VAMP1, VCL, VEGFD, VGLL3, VIM, VIPR1, VRK1, VSIR, VWA3B, VWA8, WASF1, WDHD1, WDR31, WDR5B, WDR7, WDR72, WDR76, WDR81, WDR89, WFDC12, WIF1, WNK1, WNT4,
WWC1, WWP2, XDH, XPO1, YBX3, YPEL2, YY1, ZBTB7B, ZBTB7C, ZC2HC1C, ZDHHC2, ZFAND1, ZFHX2, ZFYVE26, ZMAT3, ZNF277, ZNF365, ZNF384, ZNF462, ZNF467, ZNF518B, ZNF750, ZNHIT6, ZNRF2, ZWILCH

Decreased expression (1327):
GTF2I, MYH10, SMPDL3A, ERBB2, RABIF, CCDC117, ZDHHC16, RCBTB2, UBFD1, PIP5K1C, SARAF, NAIF1, ZFAND6, HDGFL3, SMARCE1, STX6, CDYL, XPNPEP1, PUM3, SMAD5, RNF139, UBAC1, ECI2, FARS2, COL5A1,
RXYLT1, LAMC1, WDR45B, SULT1A1, SSH3, MTMR2, MMP9, TOR2A, SOX4, TMEM176B, SLC27A4, SEPTIN6, PJA2, PSMA2, BRD3, ITIH2, NUPR1, SHISAL1, PRRT1B, SAMHD1, STX7, COTL1, ATG10, UBXN6, SLC71A2,
UQCC5, CITED2, SYNPO, TLE4, CTTN, XBP1, MR1, MVB12B, TTYH2, TIMP2, PRCP, DCTN2, FBLN1, ACER3, EPHB4, HYOU1, FHL1, ATG5, IKBIP, ACADSB, CDK7, PIK3C2B, ABHD16A, KIRREL3, COPZ2,
NDRG1, BRD9, SSBP2, MPZL1, ADAMTS7, IGF2, SDC4, FKBP14, TM7SF3, KHDRBS1, PKN1, TMEM223, SERINC1, HPS6, CCNI, IFI27L2, DEXI, EVL, SEC62, ATAD1, DOLK, CDK19, YPEL5, TXNDC15, PRRG1,
TOMM6, SOBP, CLPTM1L, FADS2, EFNA2, FKBPL, HDAC4, BMI1, ABL1, RPP21, TMEM59, PPP6C, NONO, BICC1, IPO11, PLK2, SEMA3G, PAWR, TMEM123, ZNF146, PXMP4, RASSF2, CCNYL1, ZBTB46, COL8A2,
LEF1, MMP15, SLC36A4, RHOBTB1, MAGED1, NOL4L, ABCF1, PEX39, DUSP14, SEMA6A, HDDC2, GULP1, DCAF11, GALNT4, CCAR2, CREB5, TCF3, PDLIM1, EI24, NKIRAS2, SCARA3, ASPH, EMC10, CDC5L, BMF,
VASH2, RCN3, FJX1, UBLCP1, PPDPF, NOTCH3, PITPNC1, MLXIPL, SEPHS1, PPIL3, CNOT2, WDR86, YJEFN3, IVNS1ABP, ATRAID, GLRX, LAMA2, COL6A2, SRC, CNN3, WTAP, SLC25A45, DDX50, HEYL, KDELR3,
B3GLCT, KIAA1217, GPM6A, ZNF618, FAM20B, ICA1L, ARL4C, SIK1, CXorf38, LHFPL2, RNF135, PSMB7, CAPRIN1, SSR2, DIO2, ADGRG1, STON1, ADAMTS14, L3MBTL3, TMEM9B, ADGRE5, C5orf15, P3H1, EMP1, CYP1B1,
LRRC17, ACP2, AGPAT5, CXCL12, DSTN, OTUB1, CHST11, DIPK1C, ARMH3, CSNK1D, ENPEP, TLN2, AMDHD1, SEC14L1, PRRX2, PSMA1, GTF2F1, MAPRE1, CCT2, JARID2, PLEKHA8, CRACD, EYA1, FKBP7, YIPF4,
PANK2, IGF1, SET, ITIH5, NGLY1, EDNRA, CMTM3, PRKD3, HACD1, ATP1A1, ARB2A, IL13RA1, KDM1A, SLC44A2, RAB12, EXT2, ZFAND2B, CMTM6, RAPGEF1, MYO7A, IL1R1, KSR1, DHX16, STARD3, KLHL33,
H6PD, FADS1, CFH, CYTH1, RPN2, FPGS, AOC3, SNAP29, SYAP1, PREPL, TMEM50B, PCP4L1, NSF, SEPTIN5, PDIA5, FAM171A2, IPMK, DIABLO, PTGES2, EPAS1, ARRDC4, GPR180, AMACR, SPATA9, DPM2,
FAHD1, RAB33B, TRAM1L1, PRDX2, PRKD1, STRN4, FUT8, MOSPD1, RRAS, DCLK1, NUS1, CBX2, TNFRSF1B, ERP44, CLU, NECTIN1, ACAT1, R3HDM4, B3GALNT2, ENG, TMUB2, ZFP2, PLCD3, PLA2G15, TBC1D22B,
FSTL1, TMEM243, RPS6KA6, ELOVL6, SUSD2, GLO1, SLC16A4, FAABTP, KIAA0930, INTS15, SPAST, SRR, TMEM98, IGLON5, PARP8, TENM4, DBP, A4GALT, ARMCX1, ECD, NFS1, COL5A2, FERMT2, ASB8, SYNPO2,
RCOR2, RHOBTB3, NTHL1, GFRA4, NPTN, THRA, PRKAR1A, STMN2, JUP, TPMT, STK39, FAM114A2, PSPC1, ACSF2, CASP6, LOXL1, SMIM15, LDLRAP1, ADGRL1, B4GALNT1, HIC1, ECE1, MTCH1, MYLIP, ENAH,
C1QTNF6, PPIB, RSRC1, CDV3, TRPV1, P4HB, SRP68, HTRA4, TMEM176A, NCBP1, USP11, SMPD2, MAP4K3, SMIM13, TSPAN4, SNX14, FAM20A, DGAT2, FN3KRP, GMDS, ITGA8, TSR3, COG5, VKORC1L1, ECPAS,
SPRED1, ABI3BP, DSEL, SDF4, BOC, NT5C2, IGSF3, FBXO17, C1QTNF12, SLC25A35, BMP1, ZNF213, TNIP1, GTF3C4, OSGEP, NAP1L3, MRRF, ARHGAP28, VAPA, SURF4, RRBP1, UXS1, GJD3, CNOT12, MEX3A,
FAM3C, DAAM2, PARVA, RCN2, FADS3, OVCA2, TM9SF3, ZNF623, CDH2, DAPK3, PUS7L, GTF3C6, GPBP1, TBCD, MRC2, EPM2A, HPS1, GPM6B, ELK3, CCN5, PARN, HSP90B1, RAB9A, SLC24A3, MYL12B,
CDK9, CTSK, SCPEP1, WDR41, UNC13B, DNTTIP1, PDK1, VDR, SH3GLB2, MRPL49, NPNT, FZD1, RALY, PPM1L, MAGED2, TPM1, TNFSF11, CISH, MMP19, PDHA1, CRIPT, WDR82, GPR108, ST6GALNAC6, GNPDA2,
APBB1IP, UBE2E3, ALYREF, GPR88, ABCB10, HOXA11, CSRP2, SNTA1, RAMP2, NHLRC1, HMGCR, DAZAP2, GRN, PRR5L, TMEM254, CARM1, SPOP, PLEKHF1, TSR1, TMEM132A, BNIP3, FUCA1, KNG1, THBD, PDCD4,
SNAP23, UCK2, CD1D, TRAF7, HDHD3, FCGRT, PIP4K2A, NAAA, ADAM11, BYSL, FAM43A, PIK3R3, MED22, PRXL2C, COPA, DCAF8, SOCS2, PXDC1, POFUT4, TMEM63A, GALT, GLB1, TRMT2A, LRCH2, PLXDC2,
MAN2B1, ZFYVE9, KIAA1143, ADAMTS10, BAIAP2L2, ACOT6, GPS1, CNIH4, RABL6, CERCAM, IL36R, ADM, AGBL3, PLPP1, RHBDL3, ZNF688, DNAJC3, SLC35B2, BMP4, DEFB124, ADGRF1, TXNIP, RAB5A, RAPSN, FAT4,
KIFBP, TMEM121, XRCC5, SNN, CD320, BSCL2, SLC2A4, NHERF2, LTV1, HNMT, MTREX, FLRT2, ACTR1A, AARS2, PCSK9, ADGRA2, HTRA1, ZFAND3, NAALAD2, KCTD20, ATP23, ERGIC1, PI15, GINM1, TMEM255A,
LDLRAD3, GAMT, NSA2, PAG1, PTGFR, ACO1, ADAMTS12, RETREG3, TGIF2, LHFPL1, PRKAG1, PEX19, CUL7, DPH7, FARSA, SESN1, DPEP1, STARD5, RBM18, CRY1, MC5R, TM9SF2, PAPSS1, PSMD3, SYT12,
HNRNPLL, GTF2IRD1, SERF1B, FKBP10, PDE3A, SDC1, ADARB1, GMCL1, OSMR, SULF1, MSRB3, DCAKD, SLC1A6, NCALD, ANK3, FILIP1L, ARRDC2, KLHL23, STK17B, TMEM205, HDAC2, MYLK3, ZNF740, SLC29A3, ARSK,
MEX3B, RAB3IL1, UBE2I, ZBTB6, ENDOG, SEPTIN4, COP1, PRTN3, AKIRIN1, NR4A3, NSUN2, MSL1, GTF2B, DDIT4, PIGT, SLC25A51, AXIN1, NPR3, UBE2V1, NID1, SLC22A17, VPS72, AGPS, DDX18, MRPL36,
EXOC3, PHF10, EPDR1, ROBO1, ALOX5AP, PORCN, KLF9, PDGFRL, TOR1A, RHOJ, SCAMP1, LPAR4, PIK3R1, MRPL50, TENT5A, SLC1A4, SLC38A10, SNX9, HCAR2, SLC25A11, HMGB1, FKBP9, GDF6, TBL3, HP,
NCAM1, IL17D, MLLT1, DENND2B, ELOVL5, ACKR4, SLC35B3, SEC63, DRAM1, UBE2W, TMEM200B, CAPN7, ANKRA2, PAX3, SAP30BP, ADGRG6, UBE2D1, ANAPC2, TMEM42, TFEB, C19orf38, PTBP3, MRPL2, ADAM9, RNF34,
SHF, CTXN1, HECA, EML4, CCDC102A, FBXO4, TEAD3, LMAN2L, PSMB2, SSB, CRLF1, YWHAB, PCCA, AP3B1, GID4, RAB4A, FAM117A, RRAS2, MYCBP, CD302, BRDT, IFT38, PJA1, CP, TLK2,
EFEMP2, SMYD2, SNRPC, DTNBP1, ADCK1, COL16A1, PTPRK, MATN4, SNX19, RGS3, SGCE, ANKRD50, ACBD5, SIAH1, TUBA1A, PCOLCE2, MAPKAP1, MINDY3, NMI, SLC16A2, KCTD15, FUBP3, ARL5B, ABLIM1, DNAJC14,
RAB5B, IFNGR1, EGLN1, PAFAH1B2, GGT5, RYBP, SAMD14, HYCC1, KIAA1191, MIF4GD, DSE, SCAF8, IRAK3, NTN5, LCP1, ST6GALNAC2, PBX3, TMEM37, SUMO3, RBMS3, CCDC25, EYA4, JAM3, MEGF10, S1PR1,
CNPY3, SLC25A25, DCTN6, PACC1, CSAD, ZNF558, CHST7, PHYH, TMEM44, PTDSS1, ROR2, DTX4, RBBP9, SH3GL1, C11orf24, PLEKHA2, DOLPP1, CABP2, ATP5F1C, DBN1, MBOAT7, DENND6A, ITGB1, SERPINH1, JAK1,
RPP14, RASSF5, CSF2RB, QSOX2, CACFD1, SPOUT1, TSC22D3, PRR5, JPT1, POGLUT3, EPB41L4B, TMEM164, ARRDC3, MAPDA, PTTG1IP, TMEM250, CENPV, PRKD2, RALB, CNP, NET1, CTNNBIP1, SMOC1, SLC30A5, ARHGEF28,
WASHC3, EFTUD2, ANP32A, WDR5, TMEM101, CNBD2, TTYH3, TNFRSF21, NUDT4, NREP, DLG4, RIPK3, ATP1B1, OGN, GDF11, RALGDS, PITX1, SRP9, TMEM267, S1PR2, VAMP4, ABCB6, CSRP1, ECM2, FAM53A,
RAB21, NSG1, ITPA, PAX6, MACO1, VEGFA, FAM89B, CTNNBL1, TEAD2, SREK1IP1, MRAS, GPSM1, B4GALT5, PITRM1, NTN4, SQOR, KIAA1958, CHKA, FOXK2, PLEKHH2, VAV2, SYDE1, PRSS23, KLF2, GPRC5A,
CSTF2, HEXIM2, PDLIM7, SSR1, DENND1A, RASL10B, VPS41, OSBPL2, RAB40B, ERC2, UBE2Q2, TMEM203, PDZD4, FSCN2, ARHGAP24, SEMA3F, DIPK1B, ISCA1, GREB1L, ENTR1, CEMIP2, SNU13, ADORA2A, CTSF, SRD5A3,
MED27, DPP3, HCAR1, RALA, FAP, NFIB, TMEM178A, PLXNC1, CHMP7, METAP2, ACTR3B, PPME1, GOLGA2, PYGO1, QNG1, PTPN1, EMILIN2, GOSR2, SMARCA2, CCL28, DDT, STX8, BSG, FBLN7, NDEL1,
RWDD1, LPCAT1, ARSB, ANGPTL4, PSMD5, DSTYK, FBXW2, SVEP1, SERPINF1, TP53BP2, NELFB, SPRY1, NRARP, ETS1, NIBAN2, SLC29A1, COA5, NT5DC2, LGALS9, MCFD2, POLR1H, DDAH2, ADRA1B, IL17RD, GFAP,
OTX1, DHCR24, COLGALT1, SPINDOC, SLC43A1, RHEB, ABI1, GPATCH11, WBP1L, HEXIM1, ZMYM2, VHL, PTN, MATN2, NCOA7, PDGFRA, ARHGAP29, MAP2K4, GDI2, ALG10, CD24, PPARD, PDGFD, UBE2R2, HOPX,
ADAMTSL3, FBH1, RYK, ARPP19, BASP1, GLUL, LDHB, HOXD4, TOP2B, ZNF32, SPATS2, GNB1, COL4A2, GPAM, ARHGAP44, AK5, TSPAN31, SEC11A, TAX1BP3, KCTD12, RAB11B, GPR161, SMG6, PNRC2, TMEM229B,
H3-3B, ZNF324, PSMD12, LRPAP1, MTCH2, SLC7A2, CDC123, C3orf70, THSD4, FHL2, POC1B, APH1B, VEZF1, CYP19A1, WLS, CYBA, FBXL6, ANK2, ADCK5, PPP1R15B, SARDH, ZBTB43, SFRP4, F2R, TRMT11,
TFR2, FBXL7, FBXO3, VCAN, METTL23, UST, FSCN1, ISLR, CACNA1G, PHLDA1, TMEM100, CDC42EP3, EPHB2, PPP4R1, COL6A1, NDUFS2, ADAMTS13, LMAN2, RNF146, HSD3B1, COL6A5, C8orf76, ACY3, FHOD3, SH3D19,
UBASH3B, PPIC, MCRIP1, EXTL2, FST, TMC3, TRAF2, BCKDHB, SPNS1, RPS6KC1, FZD4, MEX3D, SBK1, AGPAT2, ZC4H2, ERMP1, TBC1D20, LEMD3, DNAJC5, DNAJC30, SDHA, P2RX4, FNDC10, SEPTIN9, TMEM64,
RAB31, XYLT2, ADAMTS6, SLC1A5, HEBP2, ESM1, PPIL4, CALML4, ACSL4, RELT, SSBP4, KDM1B, VPS26B, CACNA1H, C6orf47, STAT3, PAIP1, CEBPZ, ARMCX3, VTA1, SIDT2, KIN, LGALS8, YME1L1, GGPS1,
RBM17, CKAP4, DYNC1I2, SNAP47, BTD, MPC1, SLC22A5, TMEFF1, MARS1, SH3BP5, CPXM1, SYDE2, GPC4, SPON2, ACTL6A, TGFBI, HSPA14, GTF3C5, RFTN2, CXCL14, GORASP2, SAR1A, MTA3, PMEPA1, MTX1,
C5orf24, BDH2, B9D2, RAB14, PEX11B, BPNT1, NMT1, ATXN10, LAMP2, NFE2L2, NUCB1, IL20RA, MFAP5, CRNKL1, STK40, PEAR1, METTL9, GLYR1, PQBP1, TMED3, COL1A1, NNT, ARSJ, TMOD3, PRPF6,
MAN1B1, HEXB, FAF2, VPS52, LCMT2, CITED4, EDA, TOR1B, GRHPR, EGFR, HAGHL, CASP7, WASHC1, SLC25A23, CYGB, INHBB, RABGAP1, PSD4, BTG1, MSANTD4, MDFIC2, ATF6B, NTN1, BOP1, PLAC8,
ZC3H11A, OSTM1, TANK, STEAP3, ANKRD33, RNF122, ERAP1, CALCRL, ACSL3, PRKAG2, EHMT1, MFAP2, KLHL22, HGF, HPGD, TYSND1, MMGT1, RNF4, LMF1, DNAJC1, NME4, OSBPL10, ITGA11, SPTLC1, RRP1,
VPS16, CD164, TMEM165, DNAJB5, MARCKSL1, GSTT1, ZBTB8A, TBC1D13, SEPTIN11, KHDRBS3, ITGA1, TDRP, GJA1, ADAMTS2, SEMA4C, MUC13, EFNB1, GJA5, GXYLT2, RMDN2, TRPT1, GFRA1, PIGU, LYRM4, ENPP3,
LAPTM4B, CPQ, CCN3, TWF2, STRBP, PTX3, COL3A1, MEDAG, RNF19A, VPS8, BNC2, MCCC2, BCL10, ERRFI1, GDPD2, TMEM160, CDON, SFRP1, MGAT3, IMPDH1, PSD, MOCS2, PLXNB1, ERN1, TRIM59,
GNG7, RTN4RL1, KDM4B, ZNF354C, ALDH4A1, RND3, CEBPD, SIX1, GTF2F2, PRKCSH, GZF1, RARRES2, TOR1AIP2, SLC46A1, RPL7L1, TMEM86A, SORBS2, NOSTRIN, CNPY2, DDAH1, YTHDF1, STX2, MYO1B, EID1, TMEM181,
TWF1, MSH3, WNT5A, JMJD8, SPOPL, ATXN7L3, COPZ1, XXYLT1, RRAD, PITPNB, ROR1, ACLY, TXNDC5, C14orf119, NSMF, CALR, RPL7A, AGPAT4, OXCT1, POGLUT2, KIF21B, NBL1, ARHGAP18, STAT5B, SPARC,
ALDH18A1, UBE2N, NEK6, EBF1, FRK, PPP1R3C, NID2, ZSWIM6, KDM4A, IGFBP4, SYS1, RIPPLY3, ENPP1, HFE, CERS5, CCNQ, HMOX2, LIFR, SMIM26, NMU, PLAU, PPA1, LGR4, CNKSR3, HACD3,
ADGRF5, RCL1, MIMS2, TRAPPC13, GOLM1, SMOX, LPAR1, MTA2, STXBP1, PLET1, PPP1R3D, TMEM167A, MTARC2, POFUT2, H3-3A, SLC35E3, HABP4, COL26A1, RNF149, BIVM, CDH11, LIMD2, ANGPT1, HMGCS1, MAD1L1,
ZC3H10, HSPA5
